# Heterogeneous Massive Hypoxia Kidney GSE67237 1

Organism: Homo sapiens
Source: Enrichr library RNAseq Automatic GEO Signatures Human
Set type: genes differentially expressed between conditions of a GEO RNA-seq study

Up-regulated or higher (249):
ABCA3, ABCA5, AC007192.4, AC009133.22, AC011290.5, AC026348.1, AC090094.1, ACKR3, ACVRL1, ADAM9, ADAMTSL4, AF011889.5, AGAP13P, AKAP12, AL513122.2, AMZ1, ANKRD13A, ANKRD36C, ANKRD61, APBA1, APLN, ARHGEF10, ARHGEF34P, ARL2-SNX15, ARRDC3,
ARTN, ATG16L2, ATRNL1, BACH1, BARX2, BMPER, BP-21264C1.1, BTAF1, BX004987.1, C3orf70, C5orf46, CA12, CADM1, CASP14, CCDC144BP, CCDC39, CCDC91, CCN4, CDC50A, CDK18, CDON, CH17-431G21.1, CH17-64J14.4, CH507-42P11.8, CHST3,
CICP14, CICP27, CLSTN2, COL5A2, CP, CPE, CPLANE1, CRYZP1, CSPG4, CTBS, CTD-2521M24.4, CTD-2583A14.10, CTD-3006G17.2, CYCSP24, CYFIP2, CYLD, CYP46A1, CYTIP, DEPP1, DHFRP1, DNAH5, ECE1, ECM1, EFCAB3, EGLN3,
ENO2, ENPEP, EPAS1, ERO1B, ETS1, F3, FERP1, FKTN, FLG2, FRMD4A, FRY, FZD8, GATM, GDNF, GFRA2, GJA1, GK5, GOLGA8B, GPR155, GPR176, GTF2IP12, HECTD2, HLA-DPB1, HMGN2P46, HNRNPA1P59,
HNRNPLL, HRH4, HSPG2, HTRA1, INHBB, IRS2, ITPR1, KBTBD11, KIAA1328, KLHL11, LA16C-431H6.6, LCP1, LILRA6, LINC01347, LOX, LRP1, LRRTM3, LTBP1, MAN1A2, MAN2A2, MASP2, MCOLN3, MEGF6, MFSD6, MGAT5,
MME, MNMIP1, MT-ND4L, MT1G, MYEF2, NBPF10, NBPF26, NBPF9, NCBP3, NCR3LG1, NDRG1, NDST1, NIPAL1, NLRP3P1, NOTCH2NLA, NPHP3-ACAD11, NPIPB4, NUP210, OR2A20P, P4HA1, PCDHGB7, PCSK6, PDGFRL, PFN1P2, PFN1P6,
PGAP1, PIEZO1, PIGCP1, PIK3R6, PKD1, PKD1P1, PKD1P6, PLCL1, PLEKHA1, PLIN2, PLOD2, PLXNA1, PLXNA2, POTEC, PPP1R3B, PRIMA1, PRKY, PRLR, PROS1, PRSS53, PTGS1, PTHLH, PTPRB, PTPRF, PXDN,
RASA4CP, RASSF10, RASSF4, RELL1, ROR2, RP11-1023L17.1, RP11-110I1.5, RP11-1212A22.1, RP11-12J10.3, RP11-155G14.5, RP11-235E17.2, RP11-274B21.2, RP11-44F14.1, RP11-458D21.5, RP11-520B13.8, RP11-632K20.7, RP11-746P2.3, RP11-958N24.1, RP13-582O9.6, RPTOR, RUNX1, SCARB1, SCML1, SERINC4, SERPINA12,
SERPINE1, SETD7, SGCB, SIGLEC6, SLAMF7, SLC12A4, SLC2A1, SLC35D1, SLC5A3, SLC6A10P, SLC6A3, SLC7A2, SLIT2, SLITRK2, SMAD9, SMG1P3, SNED1, SPDYE5, SPECC1L-ADORA2A, SRCAP, STAG3L5P, STC1, SYN3, SYT13, TACC1,
TANC2, TCAF2, TCP11L1, TEX56P, TGFA, TGFBR1, TLCD4, TMEM266, TMEM47, TRIO, TRPC1, TSPAN2, TTC22, TTLL7, UBA6, UGGT2, UVSSA, VEGFA, ZBED6, ZC3HAV1L, ZEB2, ZMAT3, ZNF175, ZRSR2P1

Down-regulated or lower (250):
A4GALT, ABCB4, AC004057.1, AC006011.4, AC009060.2, AC083899.3, AC092651.1, ADAMTS12, ADAMTS15, ADH5, ADORA2A, AFAP1L2, AIMP2, ALDH1A3, ANPEP, AREG, ARHGAP24, ARHGAP26, ARL4D, ASRGL1, ATOH8, ATP5MG, ATP5PF, ATP6V0A4, BAIAP2L2,
BAK1, BDNF, BMERB1, BNIP3, BRSK2, C11orf86, C11orf98, C6orf136, CACNA2D3, CCDC3, CCDC87, CDH11, CDKN1C, CEP15, CHRDL1, CISD3, CLCF1, CNTNAP3B, COL14A1, COL6A1, COL9A2, COPS9, COX5A, COXFA4, CPA6,
CSF1, CTD-2369P2.12, CXADR, DCDC2, DDAH2, DDC, DDT, DDX11L1, DPF3, ECSIT, EEF1A2, EPHB1, EPHB2, EREG, ERFE, ERH, ESPNL, F12, F2RL1, FABP5, FAM110B, FAM174B, FBXO32, FHDC1, FOXA2,
FOXQ1, FPR1, GATA3, GCSH, GCSHP5, GLIS1, GMPR, GNG11, GOLGA8CP, GPAT3, GPR15, GPRC5A, GPRC5C, GSN, GTF2IP1, GTF2IP4, GTF3C6, HAS3, HECW1, HIGD2A, HLF, HNRNPA1P33, HOXA5, HOXB2, HOXC11,
HSD17B10, ID4, IFI30, IGFBP6, IL18, IL1R1, IRF2BPL, IRF8, KAAG1, KAZN, KCNIP1, KCNJ16, KCNN4, KCTD4, KHDRBS3, KLHDC8B, KLHL14, KRT18, KRT19, LAPTM5, LIMA1, LRFN1, LRRC17, LRRC75B, LSM4,
MAL2, MAPKAPK3, MEIOB, MGST2, MICOS10, MIOX, MIR1915HG, MLPH, MMP17, MRPS12, MSRA, MSRB1, MTSS1, MYCL, MYO5C, NAT16, NDUFB9, NDUFS6, NECTIN1, NEDD8, NICOL1, NME1, NRG1, NRP1, NRSN1,
NTNG1, NTRK3, NUPR1, OR7E14P, PCSK9, PDPN, PFN1, PHB1, PHOSPHO1, PISD, PKM, PLPP3, PLPP4, PLXNA4, POLR2F, POLR2G, POLR2L, POP5, PPEF2, PPIAP22, PPIAP9, PRDX1, PRICKLE1, PSMA4, PSMA6,
PSMB3, PSME2, PTGER2, PTGIS, RAB13, RAB20, RAB31, RAB7B, RBPMS, RELN, RGS14, RIMBP3B, ROPN1L, RP1-95L4.4, RP11-326A19.5, RP11-762I7.5, RP11-834C11.7, RP13-228J13.5, RPL22L1, RPL36AL, RPL38P4, RPS26P6, RTN4IP1, S100A2, S100A3,
S100A4, S1PR1, SAT1, SCARA3, SCNN1A, SDHAF1, SEMA3A, SEMA3F, SEPTIN6, SGK2, SHISA9, SHOC1, SIX1, SLC29A3, SLIRP, SNCG, SORCS2, SPOCK1, ST6GAL1, SYT7, TAGLN3, TBC1D3C, TBKBP1, TCF7, TEF,
TGIF1, TLL2, TM4SF18, TMEM14B, TMEM163, TMEM92, TNFRSF11B, TNFRSF1A, TNFSF9, TPD52L1, TPMT, TRIB1, TSPAN18, TXNDC17, UGT1A3, VAMP8, VCAM1, WNT7B, WSCD1, ZACN, ZBTB46, ZNF362, ZNF385D, ZNF703, ZPLD1

Study: GSE67237
